GSE234155_7_v_1_nfix_human
Homo sapiens, Harmonizome dataset RummaGEO Gene Perturbation Signatures

cb rnaseq blood erythroblast wt vs nfix rnaseq blood erythroblast knockdown (RummaGEO, )

Study: GSE234155
Link: https://rummageo.com/term-search?q=GSE234155
Set type: gene perturbation
Association: gene-gene perturbation associations by differential expression of genes across RNA-seq samples from NCBI GEO
Measurement: gene expression by RNA-seq

Increased expression (620):
IFITM1, PRSS36, CLIP2, HAVCR2, LILRA6, CD300C, NUTM2D, ZNF641, SAMD4A, CCR1, IFI44, TESPA1, PIWIL4, MS4A3, FAM111B, SFXN3, DLC1, ITGAM, TCN1, PLEK, ANXA3, PGLYRP1, FOSL2, NRM, DOK2,
TNIK, SDC2, ATP8B4, LIMS3, SLC2A6, QPCT, BPI, SIGLEC7, ITGAL, CKAP4, SVOPL, SMIM3, S100A8, TMSB4Y, CST7, FLII, SLC25A24, RNASE6, MILR1, SIGLEC5, MCEMP1, STAP1, LAPTM5, ST14, CMTM3,
NFATC1, FPR1, NHSL3, VNN2, HOOK3, SIGLEC6, CLU, MTCL1, AGA, APOBR, TRPM2, GPR65, CEBPE, CASP1, RAB4B, RNASE2, IKZF2, ACOT11, SLC45A3, C1orf162, CLCF1, ARHGAP30, PLD4, SIGLEC14, RAB31,
TNFRSF8, IL10RA, AOAH, DUSP6, CD276, FBP1, FCAR, IL16, SPINT1, CCL3, TLR5, CORO2A, ITGB7, DENND1C, RAC2, TMEM154, CDK15, TREM2, NUDT14, S1PR1, IL9R, DEFA4, ETS1, DLGAP4, GRN,
ESAM, PTPRR, PTGER4, VSTM1, SOCS3, RAB11FIP4, CXXC1, HLA-DRB1, CCR7, NXPE3, PARVG, TMEM273, CTDSP1, PLPP1, SUCNR1, AZU1, KIF3C, DACH1, PLEC, CYP27A1, ASRGL1, CCL3L1, ACE, FXYD6-FXYD2, LIN7A,
CD69, LY86, DDX3Y, SERPINA1, ARPC4-TTLL3, CBL, PKM, LYZ, MS4A2, FCER1A, PDLIM2, ANXA9, CD9, HNMT, SLC7A8, CPED1, HLA-DPA1, CEACAM6, ST3GAL5, PTGS1, C3AR1, PTGER2, TIMP2, LRRC25, FAM174B,
CD200R1L, ALOX15B, TGFBI, CD244, PPIC, LILRA3, PITPNM1, ISY1-RAB43, PRAM1, LAIR1, EPHB6, ADGRE1, RAB32, SNPH, CPAMD8, SERPINB2, TPST2, NCF2, RAB37, CD99, SDSL, THBS1, FAM111A, GCSAML, DEFA3,
CXCR4, RASSF2, SIRPB1, EHD2, ID1, ENPP3, CXCR2, PXMP2, FCGR3B, SNX33, ALPK1, CD80, ROPN1L, PLXNB3, BIN2, FYB1, CCR3, TNFAIP8, ADA2, PLXNB2, SPNS3, PSRC1, SIRPA, TMEM87B, CD300LF,
GPSM3, KCTD1, PIK3CG, PTX3, ADGRG5, IL13RA1, GPNMB, RASGRP4, ALOX5AP, ADAM8, ALCAM, ADORA3, CD52, DAPK1, STAB1, RAB27A, LILRA2, APOBEC3H, LSR, RAET1G, MNDA, CEACAM8, UTS2, P2RY13, PTPN22,
FGR, PADI2, EFHB, CREB3L3, NBDY, TMBIM4, SOCS1, SIGLEC10, NTRK1, HFE, ADPRH, C1orf53, BASP1, C19orf38, IRF5, LILRB2, P2RY2, PILRA, KLF4, LITAF, TNFSF13, MYADM, CYBA, CRYM, TBCB,
EGR1, CCDC169-SOHLH2, ABLIM1, P2RY10, HEY1, FMO4, C1QC, ARHGAP9, DUOXA2, PIK3R5, TOP6BL, FCRLA, S100A11, SLC22A17, MMP2, MICAL1, RGS18, NCAPG, SLCO4C1, PAPSS2, MYO1F, ACOT4, CORO1A, AQP2, BACE2,
CCL4, CDKN2A, TAC3, B3GALT4, MYRIP, CD33, IL3RA, MRC1, RAB3D, BCAN, ICAM3, KCTD17, C1QB, ARHGEF11, LSP1, CXCR3, EVI2A, FGD3, PXDN, SYCP2, IFITM2, NICOL1, GAA, NCF1, KRT18,
CSF3R, VASH1, JAML, PRKCB, PGM1, ZFY, CD40LG, SEPTIN1, FCMR, IL17RA, CD68, CYFIP2, ARHGAP25, HLA-E, TIMP1, CLEC12A, RGS19, GMFG, CDK14, TAGAP, CD200R1, BCL2A1, PECAM1, NLRP3, DNM3,
ELANE, ADGRG3, CTTNBP2, GSN, KIF21A, PTAFR, ITGA9, GP6, TPM4, ITGB4, ACP3, ITGB3, IGFL2, RHOH, MYO1G, HHEX, CXCL8, EPX, FXYD5, TRAF5, FMNL3, GLB1L2, CD48, RAB44, SLC35E4,
CD37, DMXL2, CD74, SOCS2, STX3, LPCAT2, EGR3, ZDHHC12, PDE4DIP, TPST1, LGALS1, SEPTIN5, CTSG, H4C15, LAX1, TRAF3IP3, CASKIN2, RGS14, CD24, TM6SF1, S100A9, CNRIP1, LGMN, EVI2B, F5,
TLR4, IL4R, NPC2, SLCO3A1, LACC1, EPB41L3, IL5RA, RAD9B, CCR2, SORT1, LGALS12, GFI1, SELL, CPNE2, PLPPR3, CHI3L1, PLA2G7, GPR34, HOXB7, CD84, PPBP, NR4A1, SORL1, PTPRE, SLCO2B1,
IL10RB, ZDHHC19, RASGRP2, ALOX15, FCGR1A, PLAU, CDA, CYTH4, TRAM2, DDO, CDKN2B, RHEX, KRT19, CELA2B, HOMER3, RGS1, MGAT5, COL17A1, GAPT, ANXA1, TPSAB1, HVCN1, CYB561A3, DUSP18, ARAP3,
SGSH, PYCARD, ITGB2, NIPAL2, GPAT3, LY6G5C, P2RX1, ABCA1, RCSD1, ARPC5, UBASH3B, DOCK2, ATP2A3, HSPG2, ADGRE3, TMEM98, DEFA1, ETV5, ZYX, ACTG1, HCST, NFAM1, COMT, PLCB2, VIM,
RAB7B, CTSW, ARMH1, TGFA, FCER1G, CDH6, OR14L1, PF4, RNF32, PLD3, ZDHHC23, LDLRAD2, EPAS1, CRISP3, HLA-DRA, EMB, FPR2, IL2RA, CATSPER1, SEPSECS, IPCEF1, HECA, PLEKHO2, HRH2, PRAG1,
CACFD1, A2M, C12orf57, PLEKHG3, GPR160, PPP1CA, NLRP1, NEDD9, PSTPIP1, TBC1D10A, CEACAM21, IL33R, RBM47, PAG1, CCNA1, EGR2, CYBB, CYTIP, CCL23, NPAS1, MPIG6B, SPI1, RETN, PCDHA6, RAB20,
MEI1, TRERF1, HPGDS, OSCAR, HLA-DRB4, WIPF1, SPRED1, UPP1, PHF19, FCGR2A, DENND6B, FNDC4, CSF2RB, LTC4S, NKG7, ANXA6, CELF2, IL1R2, TCEAL6, TASL, TSPAN2, ARL11, HS3ST2, SASH3, CD101,
RNF144A, CPEB1, PCED1B, CELA2A, KCNK6, SLC37A1, FMNL1, NCF4, PGAP1, SYN1, JPH1, CTSS, CST3, ABR, P2RY14, CD151, TMSB4X, RHOB, RNASE1, TYROBP, CCL2, FCN1, CD70, SLPI, DHRS9,
GGT7, AHNAK, CSF2RA, CEACAM1, FNBP1, ITGA2B, CSF1R, ANKEF1, CCL4L2, SLC1A4, PIK3R6, IFI27L2, PCOLCE, ZNF497, CD53, SIRPB2, IL1B, TWF2, SLCO1B1, LDAF1, RADX, S100A10, PGAP4, RPS4Y1, HCK,
RAB13, PTGS2, CPA4, PDLIM1, C1QA, HLA-DRB3, SLC2A3, PLCL1, PPP1R18, CYB561, MFGE8, PADI4, ANTXR2, SNX20, SPINT2, AKAP12, CEP15, RNASE3, AIFM2, DUOX2, SERPINB10, TMEM204, IL18, PODXL, CLEC5A,
AIF1, MAFB, TRIB1, CALB1, GLIPR2, MAML2, CD300A, LIF, RGL4, ANPEP, PHLDA1, CHMP4C, DYNLT2B, CSTA, MEIS2, KCNE3, CCNB3, PLAC8, TPSG1, F13A1

Decreased expression (75):
ABCB4, ANXA7, ARSI, ATP6V1A, C4orf36, C9orf57, CAMK2B, CHSY3, CLPX, COASY, COL4A5, CYP4X1, DDI2, DPP10, DST, EFCC1, EIF4A2, EMX2, ESRRG, ETNPPL, FAM184A, GCLM, GOLGA8G, GPR15LG, GRB14,
HIF3A, HNRNPCL4, ICAM5, IGF2BP1, IGF2BP2, IGF2BP3, KCNIP4, KDF1, LAMA4, LAMTOR3, LDHC, LIN28B, LMO3, LRRC14B, LRTM1, MIXL1, MLLT3, NKX2-3, OR2AK2, OR51V1, PEG3, PI4K2A, PLA2G1B, PLAG1, PLPP4,
PM20D2, PRAME, PSG2, PYGO1, RAD23B, RCAN2, RCVRN, RGPD2, RHEB, SELENOO, SH3BGRL2, SLC16A9, SPACDR, SUPT20HL2, TCF24, TSPAN33, USPL1, YWHAH, ZNF331, ZNF486, ZNF681, ZNF728, ZNF732, ZNF777, ZNF90
